conessine-4191
Homo sapiens, Harmonizome dataset CMAP Signatures of Differentially Expressed Genes for Small Molecules

Set type: small molecule perturbation
Association: gene-small molecule associations by differential expression of gene following small molecule perturbation
Measurement: gene expression by microarray

Increased expression (94):
ABCA2, ACSL5, ADGRE3, ADRA1A, ALOXE3, ALPI, APC, APOD, AURKC, B3GALT2, C1S, CCDC70, CCDC71, CCDC85B, CCKAR, CCN6, CDC14B, CEACAM1, CEACAM6, CLCN6, CLUHP3, COL4A6, COL6A1, CR1, CREB3L1,
CSF2RA, DAAM2, DAPK2, DEPDC5, EDA, EGF, ELOA2, FEZ1, FGL1, FMOD, GFRA2, GPSM3, GUSBP3, HEATR6, HMG20B, HRH2, HYAL1, IBSP, IKBKG, IL2, INPP4A, INPP5J, ITPR2, KIF21B, KLF12,
KLHL35, LINC00260, LSAMP, LYRM9, MAP2K7, MEF2D, NAB1, NCALD, NLGN4X, NPC1, NTNG1, PCP4, PGPEP1, PLK4, PLVAP, PLXDC1, PREX2, RAB36, RARB, RHBG, RIC3, RPL3L, RUNX1, SATB2, SIDT2,
SIRT4, SLC17A7, SMARCA1, SNTB2, SOX5, SRPK3, SRPX2, STK24, SULT2A1, TDRD1, TM6SF2, TNIK, TRMT1, WNK1, WNT3, WNT5B, ZFP36L2, ZNF334, ZNF674

Decreased expression (96):
HOOK1, PRR15L, KANSL3, GPX2, LY86, ZNF215, TSPAN2, TBC1D8B, PDE12, ZNF253, H1-3, ANKRD36, KCNF1, ANOS1, THRAP3, OR7E47P, CLCN5, GLS2, GNL3LP1, ZNF197, KRT8P12, PCOTH, RBM12B-AS1, PAK3, LAX1,
PLSCR4, CLTCL1, CES1, SLITRK5, CTAGE9, ZNF391, POMT2, PCDHGB5, TTLL1, H1-4, CCNO, PRDM14, AGBL3, RUNDC3B, EGFL7, PALMD, NOTCH4, ZNF428, PRO2964, ERCC4, MAL, GALK1, ARHGAP22, ANKRD2, RABL6,
ST6GALNAC2, MRM1, FMO4, OPRPN, GTF2A1, OR2F1, RAB40A, CIDEB, LMNB1, PRB3, SLC12A8, LENEP, ASPHD1, TMPRSS4, GABBR1, RPL23AP32, SIRAL2, IFIT3, EBF2, ST8SIA5, ACSBG2, SFT2D2, KCNN4, BTF3P11, TRAF2,
TGFBI, MANBA, HOXA6, PBOV1, TIMP4, PPP2R3B, RNF126P1, ALS2CL, ARHGEF1, VGF, C3orf36, ANXA10, SLC44A1, CPB1, FRS3, MYO15A, MRAS, ZNF528, SP1, TIAM2, BRINP2
